Gene set: LJP005 HS578T 24H-AS-601245-0.37
Species: Homo sapiens
Database: Enrichr library LINCS L1000 Chem Pert
Set type: genes differentially expressed after treatment with a drug or compound
Resource: https://clue.io/

Up-regulated or higher (79):
NUSAP1, MSMB, PLAC8, APOD, TMEM45A, RGCC, CXCL3, ANO3, HOXC6, SLC2A3, SPAG1, SPRR1A, SDCBP, BNIP3, S100A8, EZR, ARG2, LTF, MCTP1, H2BC8, ZNF185, NCF2, PPP3CA, HEBP2, PRNP,
CXCL2, PAK4, ADAM28, ANXA3, IGHM, CRYBG1, PI3, PROM1, CXCL8, TYRP1, ABHD2, NKX3-1, CSGALNACT1, RAB11FIP1, STEAP1, TPD52L1, PERP, SPRR1B, IL1RN, FASTKD5, OSBPL8, APLP2, CSK, SERPINB3, CXCL5,
PFKFB3, SPON2, CYTIP, TGFA, RAB11A, PLEKHB2, CD74, CXCL6, CXCL1, PNMA8A, HBB, BCL2A1, PRG2, CDK19, MAP7, S100A12, PKP1, CSTA, S100A9, MAN1A1, MAD1L1, HMG20B, NDRG1, ACSL1, CD9,
PHLDA1, F2RL1, IVNS1ABP, S100A7

Down-regulated or lower (87):
ADIRF AK1 AKR1B10 AKR1C2 ANKRD10 ASS1 BEX3 C1R C1S CBS CD24 CDH2 CFB CHAC1 COL11A1 COL1A1 COL1A2 COL3A1 COL5A1 COL5A2 CPE CPS1 CRYAB CX3CR1 DACT1
DDX17 DOK5 EFEMP1 GATM GBP1 GOLT1B H1-0 HLA-DQB1 ID4 IFI27 IFI44L IFRD2 IGKC ISG15 KCNE4 KCNMA1 KRT18 LRRC17 LUM NAT1 NEAT1 NID2 NIPSNAP1 OAS1 OGN
ORMDL2 PCK2 PDE4DIP PEG10 PLAAT4 PLN PNMA2 POSTN PTPRD PVALB RGS5 RUNX1T1 SERPINA1 SERPINE1 SGCE SLC12A8 SLC25A13 SLC2A10 SPATS2L SPINK1 SULF1 TAF10 TCEAL4 TCEAL9 TFPI2
THTPA TIMM8B TMEM14A TMEM176A TMEM176B TP53I3 TPBG TRIP6 TSPAN31 UCHL1 XBP1 ZFPM2
